DNAAF2
Homo sapiens, CM4AI KOLF21J CRISPRi Gene Perturbation Atlas, Harmonizome

Up-regulated genes (216):
ABCB11, ACAA1, ACVR1B, ADAMTSL5, ADRM1, AGER, ALAS2, ALOX15, ALOXE3, ANKRD55, ANO10, AQP7, ARHGAP11A, ARHGDIB, ASCL3, ATG9B, AZI2, B4GALNT2, BAX, BCO1, BHLHE40, BLOC1S2, BMP10, BSND, BSX,
C1orf115, C20orf204, C22orf42, C6orf163, CABP4, CACNG3, CAPN9, CARNS1, CCDC60, CDH17, CDHR4, CFAP65, CFHR4, CHD1, CLDN34, CLEC1A, CLK1, CMTM5, CNGA4, CNTFR, CPHXL2, CPLX1, CRTAM, CRYAA, CRYBA4,
CRYBB2, CYFIP2, DHRS2, DIABLO, DIRAS2, DNAAF6, DNMT3L, DOC2B, DPYSL4, EIF4H, ERICH6, EYS, FAM240A, FBP2, FKBP1C, FN1, FNDC1, FNDC11, FOXA2, FOXS1, FTSJ1, FXYD2, GALR3, GATA2, GATA6,
GC, GDF7, GFPT2, GGT5, GIN1, GIPC3, GNG13, GNMT, GOLGA6A, GOLGA6C, GPHB5, GPR149, GPT, GSTA2, HCK, HDDC3, HIGD2B, HK3, HLA-F, HMGN4, HNF4A, HPGDS, HRH4, HTR3E, HUS1B,
IL1R2, IL36R, IL40, INHBB, IQGAP2, ITIH2, KCNH6, KCNK18, KCNT1, KIAA0319L, KIAA1958, KLK4, LAMB3, LCNL1, LCP2, LGALS7B, LMO4, LOC122539214, LOC124900192, LRRC24, LRRC46, LTB, LY96, LYSMD1, MAB21L3,
MAGIX, MAMDC4, MILR1, MMP17, MROH7, MUC6, MYO1A, NAIP, NAP1L2, NEFH, NKX1-2, NKX2-4, NKX2-6, NLRP9, NOX1, NPIPA5, NR5A1, OIT3, OR10A3, OR13G1, OR51B5, OR56A5, P2RY11, PAGE4, PASD1,
PCDHAC1, PCDHGA11, PDE7A, PGA5, PIGZ, PIWIL1, PKDREJ, PLA2G7, PLGLB1, PPP1R10, PPP1R13L, PPP1R14C, PPP1R3C, PRSS2, PTEN, RAPSN, RBM24, RCN3, RETNLB, RFFL, RNASE9, RNF103, RNF213, RNH1, RPL39L,
RTN4RL1, RUFY4, S100A5, SCD5, SCIN, SERPINA5, SETX, SLC16A1, SLC26A9, SLC30A4, SLC39A5, SMAD7, SMIM45, SMTN, SPDYE4, SPDYE6, SRPX, STAMBP, TAMALIN, TBATA, TBPL2, TCAP, TENT5B, TGM7, TICAM1,
TIMD4, TMEM163, TMEM31, TMT1B, TNFAIP3, TNMD, TOMM20L, TREML2, TRIM15, UCP3, YIPF7, ZMYND19, ZNF207, ZNF804A, ZNF835, ZPBP
